Set: BRD-K76820571
Species: Homo sapiens
Database: Harmonizome dataset LINCS L1000 CMAP Chemical Perturbation Consensus Signatures
Set type: small molecule perturbation
Association: gene-small molecule associations by differential expression of gene following small molecule perturbation
Measurement: gene expression by L1000 assay

Increased expression (6):
RPS4Y1, PERP, GPATCH2, TP63, UBE3C, TBC1D31

Decreased expression (5):
- POLR2I (RNA polymerase II subunit I)
- TMEM147 (transmembrane protein 147)
- COX6B1 (cytochrome c oxidase subunit 6B1)
- SDHAF1 (succinate dehydrogenase complex assembly factor 1)
- TBCB (tubulin folding cofactor B)
